Organism: Homo sapiens
Source: Harmonizome dataset CMAP Signatures of Differentially Expressed Genes for Small Molecules
Set type: small molecule perturbation
Association: gene-small molecule associations by differential expression of gene following small molecule perturbation
Measurement: gene expression by microarray

Increased expression (98):
ABCA7, COPE, PTN, FRMD4A, HAAO, SPOCK2, PRKCI, HOXA2, MYB, XRCC6, IGLJ3, HLA-DOA, B3GNT4, IGL, SKI, SCAND2P, IL11RA, NUDT7, KRT8, PRKCE, CHRD, A2M, RAB6A, QTMAN, NR2E3,
DCAF1, MAST3, CHN2, PCDH1, IDS, SULT4A1, OR1D2, SH2D3A, ZNF197, GRM3, CAMK1D, CYP2A7, CFLAR, POU2F2, COL11A2, ITGB4, GPR137, TCEAL2, DOCK5, FGF12, GSDME, CYP3A43, FUS, FCAR, FETUB,
RASSF8, AMPD3, CHAC1, DICER1, NFKBIB, TRBC1, SFTPB, PLEKHO2, CLCN7, NMT1, KCNE1, COMT, FBXO41, RGS7, COL1A1, PLCD1, CCL27, KCNJ5, MYBPC3, GNA14, TCF25, HDAC7, SRCAP, PCLO, LRP12,
OGFR, IFNA16, EYA3, KCNS1, CCDC40, CLCF1, ADM, DESI2, LIN7B, MLANA, MED16, GSTP1, CD70, H3C11, PIK3IP1, TBC1D2B, GPC1, GARRE1, MRTFA, HLA-J, CLBA1, JHY, TRIM29

Decreased expression (98):
- ACP2 (acid phosphatase 2, lysosomal)
- ADPRM (ADP-ribose/CDP-alcohol diphosphatase, manganese dependent)
- ANKRD36 (ankyrin repeat domain 36)
- ARHGDIG (Rho GDP dissociation inhibitor gamma)
- BHLHE41 (basic helix-loop-helix family member e41)
- BLNK (B cell linker)
- BRINP2 (BMP/retinoic acid inducible neural specific 2)
- CA5BP1 (carbonic anhydrase 5B pseudogene 1)
- CBX4 (chromobox 4)
- CCNJ (cyclin J)
- CD79B (CD79b molecule)
- CD8A (CD8 subunit alpha)
- CDK3 (cyclin dependent kinase 3)
- CES3 (carboxylesterase 3)
- CNGB3 (cyclic nucleotide gated channel subunit beta 3)
- CRY2 (cryptochrome circadian regulator 2)
- CTDP1 (CTD phosphatase 1)
- CUEDC1 (CUE domain containing 1)
- DDIT3 (DNA damage inducible transcript 3)
- DENND2B (DENN domain containing 2B)
- DGAT1 (diacylglycerol O-acyltransferase 1)
- DHRS3 (dehydrogenase/reductase 3)
- DNAL4 (dynein axonemal light chain 4)
- DUSP2 (dual specificity phosphatase 2)
- ELOA2 (elongin A2)
- ERN2 (endoplasmic reticulum to nucleus signaling 2)
- FAM131A (family with sequence similarity 131 member A)
- FAM30A (family with sequence similarity 30 member A)
- FBXL2 (F-box and leucine rich repeat protein 2)
- FKBP10 (FKBP prolyl isomerase 10)
- FRK (fyn related Src family tyrosine kinase)
- GJA9 (gap junction protein alpha 9)
- GPR143 (G protein-coupled receptor 143)
- GTF3C5 (general transcription factor IIIC subunit 5)
- HLA-DMA (major histocompatibility complex, class II, DM alpha)
- HP1BP3 (heterochromatin protein 1 binding protein 3)
- HS3ST3A1 (heparan sulfate-glucosamine 3-sulfotransferase 3A1)
- HSPA1L (heat shock protein family A (Hsp70) member 1 like)
- IFI27 (interferon alpha inducible protein 27)
- IFI6 (interferon alpha inducible protein 6)
- IFITM1 (interferon induced transmembrane protein 1)
- IL4R (interleukin 4 receptor)
- INKA2 (inka box actin regulator 2)
- KCNK12 (potassium two pore domain channel subfamily K member 12)
- KLK5 (kallikrein related peptidase 5)
- KMT5A (lysine methyltransferase 5A)
- LHX6 (LIM homeobox 6)
- LIN7A (lin-7 cell polarity scaffold A)
- LINS1 (lines homolog 1)
- LOC390998
- LY6D (lymphocyte antigen 6 family member D)
- LZTR1 (leucine zipper like post translational regulator 1)
- METTL16 (methyltransferase 16, RNA N6-adenosine)
- MTERF4 (mitochondrial transcription termination factor 4)
- NAA80 (N-alpha-acetyltransferase 80, NatH catalytic subunit)
- NEK11 (NIMA related kinase 11)
- NOL12 (nucleolar protein 12)
- NPM3 (nucleophosmin/nucleoplasmin 3)
- OR7E47P (olfactory receptor family 7 subfamily E member 47 pseudogene)
- ORAI3 (ORAI calcium release-activated calcium modulator 3)
- PACSIN3 (protein kinase C and casein kinase substrate in neurons 3)
- PARP12 (poly(ADP-ribose) polymerase family member 12)
- PCDHA6 (protocadherin alpha 6)
- PCDHA9 (protocadherin alpha 9)
- PDE12 (phosphodiesterase 12)
- PLEKHA6 (pleckstrin homology domain containing A6)
- PMCH (pro-melanin concentrating hormone)
- RAB3A (RAB3A, member RAS oncogene family)
- RAB3D (RAB3D, member RAS oncogene family)
- RALGPS2 (Ral GEF with PH domain and SH3 binding motif 2)
- RASA2 (RAS p21 protein activator 2)
- RIGI (RNA sensor RIG-I)
- SIX1 (SIX homeobox 1)
- SLC35C1 (solute carrier family 35 member C1)
- SLC3A1 (solute carrier family 3 member 1)
- SMPD2 (sphingomyelin phosphodiesterase 2)
- SPACA9 (sperm acrosome associated 9)
- SPAG4 (sperm associated antigen 4)
- STARD13 (StAR related lipid transfer domain containing 13)
- TEP1 (telomerase associated protein 1)
- TFPI2 (tissue factor pathway inhibitor 2)
- THRAP3 (thyroid hormone receptor associated protein 3)
- TLR5 (toll like receptor 5)
- TM6SF1 (transmembrane 6 superfamily member 1)
- TMUB2 (transmembrane and ubiquitin like domain containing 2)
- TOP6BL (TOP6B like initiator of meiotic double strand breaks)
- TRABD (TraB domain containing)
- TRAPPC14 (trafficking protein particle complex subunit 14)
- TUBA3C (tubulin alpha 3c)
- UBXN6 (UBX domain protein 6)
- VGF (VGF nerve growth factor inducible)
- VWA1 (von Willebrand factor A domain containing 1)
- WDR62 (WD repeat domain 62)
- XK (X-linked Kx blood group antigen, Kell and VPS13A binding protein)
- YIF1B (Yip1 interacting factor homolog B, membrane trafficking protein)
- ZBTB22 (zinc finger and BTB domain containing 22)
- ZDHHC14 (zDHHC palmitoyltransferase 14)
- ZNF350 (zinc finger protein 350)

Gene set: zoxazolamine-5390
